POLR3H
Homo sapiens, Harmonizome dataset CM4AI KOLF21J CRISPRi Gene Perturbation Atlas

polymerase (RNA) III (DNA directed) polypeptide H (22.9kD).  (NCBI Entrez Gene Database, 171568)

Set type: gene perturbation
Association: gene-gene perturbation associations by differential expression of gene A following perturbation of gene B
Measurement: gene expression by RNA-seq

Increased expression (300):
ROBO4, NFAM1, RSPO1, ASPA, C19orf67, UNC45B, C11orf87, POSTN, HAS1, NOTUM, RPL3L, MS4A15, RAB2A, CD68, LILRB3, MTTP, SERPINA10, LRRTM1, OR52A5, ADO, OR51A7, BTC, FABP1, GLUD2, PCDHB2,
TNFSF15, ZBTB42, CES5A, TMEM100, TTLL9, PHYHIPL, FAM9B, STAP1, ARSH, TLDC2, NPR3, CD22, ADAMTS18, OTX1, SGK2, ICAM5, NLRP2, LPA, IL17C, TDO2, OIT3, TCFL5, PNOC, NPIPA3, NPIPA2,
GNRHR, CRYGN, B3GNT3, RASSF2, SLC39A12, SULT6B1, HLA-DPA1, SP6, GSTT2, SERPINC1, TRH, LOC124900192, ST6GALNAC2, CAPN9, SPEM1, STX11, KRT86, TMPRSS5, RPL28, FOXC2, GC, RTL1, GPR37L1, IMPG1, GATA2,
AVPR1A, ROPN1L, CATSPERT, LIPT2-AS1, C20orf204, MINDY4B, EZHIP, ARMH2, SEPTIN12, RTL5, RIPOR3, TMEM275, GOLGA6L7, ERVW-1, GBP1, C7orf57, PLB1, GGTLC2, TAS2R31, FPR2, SLC22A14, P2RY6, KLHL34, CST11, RASL10A,
NAPSA, NOTO, HTR6, USP26, ZNF492, PCDHA5, PCDHA8, S100B, GJD3, FAM186B, LECT2, GLP2R, TLR6, OVOL3, OR2A14, UROC1, ITK, CCDC13, CCDC17, TNFSF13B, MS4A4A, VAX2, SLC52A1, LAIR1, SULT2A1,
SERINC4, AKNAD1, CLEC4D, HUS1B, LRRN3, MUC16, LYL1, TEKT2, CALHM2, PKHD1L1, CLRN1, EBF2, AKR1B15, CLIC5, ERICH4, OPRK1, ZNF541, EFCAB3, HCRT, ZDHHC11B, AQP9, AQP6, SLC22A24, COL6A5, NYX,
GFY, SERPINB3, KCNA1, KCNA5, TM4SF19, ADAM12, SYT5, ZPBP, RAD9B, SIDT1, CALY, CDH22, GTF2H1, KLK3, ASTL, ABCC10, PTPN22, CTXN2, BSPH1, PDCD1LG2, TMEM37, ZIM2, MRLN, SREK1, AAAS,
ADGRF1, AQP1, TTC36, GNG8, AGBL1, ZMYND12, SLC51B, ADRA1B, PPEF1, OR1B1, KMO, DBX2, ADGRF4, ACKR3, C10orf90, GRAPL, PSORS1C1, NBPF8, ZPLD1, HTR4, TGM1, GLT6D1, CDCP2, TNMD, OR6X1,
KRT15, SHMT1, PADI4, CTU2, ABHD17A, TWIST2, VPS37D, STK31, LRRIQ3, NOTCH1, YWHAB, GET1, MDK, STX1B, RPS10, INTS15, KCNJ2, MYL11, LIPG, GIPC1, GUCA1B, CXCR4, TULP2, BMP8B, SLC10A4,
KLHDC8A, ZFPM2, TCEANC, LRRIQ1, FKBP1A, ATAD1, RAF1, TRIM39, VPS18, UBA52, LTO1, RBL1, JAG1, SUDS3, TIMM17A, CATSPERE, FGFR2, FAHD2A, ANAPC2, PSAT1, SAMHD1, ZNF511, FURIN, HLA-DRB1, CDH23,
NFATC2IP, RPS6KA3, C16orf95, PSME3, TMEM51, TRAPPC4, NDUFA1, H2AZ1, ATF6B, NSMF, RPS3, SYTL5, ZFPL1, ZCCHC7, ATP5PO, SLC6A15, LGALS1, EPHA3, TGFBR3L, EIF4B, CHAC2, MTHFSD, RBM11, COMMD9, SAC3D1,
UROS, SOCS3, RAPGEF2, PDE1C, ACOT6, CADPS2, CCNL2, UBE2D3, SMARCA5, GTF2I, CLINT1, ZNHIT1, SPARC, MRPL16, CLEC2D, SETD4, ANKRD36B, EZR, SMIM7, ITSN2, WFIKKN1, CSK, TXNIP, RLF, SF1

Decreased expression (163):
P3H3, EDC3, SLC35D4, ADGRD2, ATP8B3, PYROXD2, ZNF595, TMEM130, NAGK, CR1, CUZD1, KCNK10, CRY2, SMPD2, TTC29, PYGM, TNFRSF19, LRRC39, ABCD1, AKR1A1, PTPRG, CFAP44, NRP1, NF1, ZNF440,
KCTD3, MX1, MEGF10-DT, IPO11, ADD1, YWHAG, MICAL1, CHCHD7, ARMC12, ANGPT4, EFHB, LHX8, TRIM73, PGF, GLIPR1L1, FGF16, PTCHD1, IFI16, DNAJC5G, PSTPIP1, FSD2, HPGD, USP50, VAMP5, KIAA2012,
GIPR, ACSL5, PROZ, PITX2, KCNK2, AMIGO1, RASL11A, ARG1, TMEM255A, CBX4, CRYBA4, LAMB3, ELFN2, SERPINB8, MATCAP2, H4C2, ILDR2, SVOP, CALR3, HFE, GPR146, KLHL10, WFDC8, SLC45A1, GMFG,
GSDMA, C3orf18, KRT222, POU6F1, ZNF684, LHFPL3, PI4KB, GKAP1, MICA, KCNMB3, ZNF253, USP22, ALDH9A1, RABGEF1, ITGB5, SYNJ2, SEC62, AKAP5, COL16A1, CHMP4C, SEC61A1, PAK1, GSDME, CXCL5, ZNF423,
TM6SF2, ADM2, PPIL2, SYBU, TMOD1, TRIL, SPDYA, BBOX1, EPDR1, FGGY, GLIS2, SULT1A1, FEZ2, DEPDC5, BAZ1B, PIK3R2, TEX264, HMGXB3, OGDH, WDR43, RCHY1, SLC4A4, NR6A1, TMEM80, TMEM187,
COL28A1, LZTR1, SPDYE21, GNPAT, TMEM164, STK39, PIF1, ZNF680, DAPK3, ARHGEF3, ADCY2, PPARGC1A, ZSWIM1, CCAR1, PIM3, SKI, NABP2, CABLES2, TOGARAM2, CHD6, KLHL3, FAM114A1, ARFIP2, NARS2, AKR7A2,
LAMC3, CPVL, ITGA2, PPAN, RASGRP4, SEL1L, SEC13, MAP3K8, POLR1G, PDZD2, CRMP1, IFT74, SNX29
